CPC007 HA1E 24H-BRD-A47816767-10.0
Homo sapiens, Enrichr library LINCS L1000 Chem Pert

Set type: genes differentially expressed after treatment with a drug or compound
Resource: https://clue.io/

Up-regulated or higher (176):
ABCA4, ABCD3, ACO2, ACTG1, ADAMTS7, ADAP1, ADCYAP1, ADRA1A, ALDH3A2, ALX3, AMPD1, ANGPT2, APOC1, APOE, ARHGAP19, ARHGAP35, ARHGAP6, ARNT2, ARSD, ASAP2, ASB4, ASGR2, ASMTL, ATP2B1, ATP5F1D,
ATXN10, AURKA, BAP1, BFSP1, BTBD2, C19orf53, C2orf68, C2orf72, CA12, CA3, CA4, CACNG4, CACNG5, CALM3, CALU, CAMK2G, CARD8, CASC3, CAV1, CAV2, CBLL1, CBX3, CCDC25, CCHCR1, CCKBR,
CCL25, CCR9, CD53, CD55, CDC14A, CDC42EP1, CDC5L, CDKN1B, CEP164, CEP76, CETN1, CFH, CHORDC1, CLCN4, CLCN6, COL1A1, COPS8, CPD, CRTC3, CRY2, CTTN, CXCR3, CYP2E1, DAG1, DCAF11,
DDB1, DDB2, DDIT4, DGAT1, DLEC1, DPF2, DPM2, EFCAB11, EFR3B, ELAVL2, ENC1, ENTPD4, EPAS1, EZH2, FLJ42627, FOSL2, FOXC2, GABRP, GADD45B, GAPVD1, GATA1, GHR, GJB3, GNAI2, GPR22,
GUCY1B1, GUCY1B2, GUF1, GYS1, HADHA, HDAC6, HEMK1, HHLA1, HIGD1B, HIGD2A, HNF4G, HTR2C, HTR3A, HUNK, HUS1, IFT122, IL16, INE1, INF2, INPP5B, ITCH, ITGA7, ITPR1, ITPR2, JPT2,
KAT6A, KIF5C, KLHL20, KRIT1, LIG3, LOXL1, MAB21L1, MAPRE3, MPC2, MTERF3, NCAPD2, NKAPD1, NOX4, NPM1, NR1H2, NR4A3, NSUN5P1, NTRK2, NUP214, OGT, PAGR1, PAX4, PDGFRA, PID1, PIP4K2A,
PKP3, PLCE1, PNMA2, PRNP, PRPSAP2, PSMB8, PTN, RPS6KA1, SEC63, SIRT3, SND1-IT1, STIMATE, SYK, TAF4, TALDO1, TANC2, TANK, TBC1D1, TM9SF1, TRAPPC3, UBE2C, UBQLN2, VIPAS39, WASHC3, YIPF1,
ZC3H7B

Down-regulated or lower (131):
ABCG1 ACAA1 ACAT1 ADCK2 ADRA1A AJAP1 ANK1 ANKRD36BP2 ANPEP ARHGEF40 ASB1 ATF6 ATP5MJ ATP5PD ATP6V1D ATP9A B9D1 BAD BTN3A1 C22orf31 C2CD2 CACFD1 CACNA1I CACNA1S CACNA2D1
CALM1 CALML5 CAMLG CANT1 CAPN1 CASP10 CASP3 CASQ2 CCL5 CCND3 CCNP CD226 CD320 CD63 CD84 CD86 CDC7 CEACAM3 CEP97 CHIC2 CHMP2B CNIH1 CNTLN COL1A1 CST1
CYP2A6 DAXX DCAF16 DDX3X DEGS1 DENR DHX29 DICER1 DNAJB6 DRAM1 DRP2 EGFL6 EHMT1 EI24 EIF2B2 ENOPH1 EPHA3 ESRRA EXOSC2 FAM193A FBN1 FCAR FKBP4 FLAD1 FOXO4
GABRR2 GFI1B GGTLC2 GMIP GPATCH3 GPR25 GPRC5B GTF2A1 H2AZ2 HAUS7 HCN2 HROB IL17RC IMPDH1 ITGB5 KDELR2 KIFBP KPLCE LINC01565 LSR MAPKAPK2 MSH6 MYL9 NGRN NPEPL1
NUS1P3 ODR4 OXCT1 P4HA2 PAICS PCM1 PDE4DIP PLEKHJ1 POU2F2 PPIB PRKACA PRKACB PRUNE1 PSME2 RECK RPN1 SKP1 SNHG20 SOX11 SPINK2 STAT5B TMEM109 TMEM268 TP53BP1 TRIM2
TSPAN3 VAT1 XBP1 ZDHHC6 ZNF274 ZNF862
